CPC008 A375 6H-ncgc00184891-01-10.0
Homo sapiens, Enrichr library LINCS L1000 Chem Pert

Set type: genes differentially expressed after treatment with a drug or compound
Resource: https://clue.io/

Up-regulated or higher (22):
ANK2 ASMT CACNA1I CAPNS1 COPZ1 CYP51A1 DBP DPM3 FERMT2 FLNA FLT1 GATA3 GHR GRN HCG4B HEMK1 IMPG1 MAP4K5 MTCL1 PNOC RETREG2 SNHG20

Down-regulated or lower (28):
AP1M2, APEX1, BMAL1, BSPRY, CALM1, CAPZA2, CCHCR1, CD163, COCH, DNAI2, GAPDH, HSPH1, IGHM, MELK, NR0B1, NR0B2, PATJ, PLSCR2, POU3F2, RAD9A, RIMS2, SLC29A1, TOX4, ZSCAN5A, ZWILCH,
ZWINT, ZXDB, ZXDC
